Ttp Site Atlas Resolution GSE63468 1
Mus musculus, Enrichr library RNAseq Automatic GEO Signatures Mouse

Study: GSE63468
Set type: genes differentially expressed between conditions of a GEO RNA-seq study

Up-regulated or higher (250):
Aaas, Mbnl3, Nes, Knl1, Cdk5rap2, Ddias, Cdk1, Hcn2, Troap, Nusap1, Nid2, Cenpt, Acat1, Spn, Cdc20, Lyz2, Abcc4, Kif2c, Atp2a3, Cd33, Shcbp1, Prc1, Tuba1b, Serinc5, Reep4,
Acat2, Idi1, Klhl5, Dalrd3, Ect2, Got2, Ahcy, Men1, Fdps, Birc5, Zfp36, Eme1, Ganab, Rangap1, Rad21, Smc4, Nucks1, Septin6, Rdm1, Crip2, Kif11, Lbr, Ighm, Cdkn3, Serinc3,
Cenpm, Kifc1, Hsd17b14, Oip5, Polq, Kpna2, Knstrn, Mis18a, Aurkb, Rsph3b, Ckap5, Ifi27, Hdac9, Hmgn2, Tuba1a, Fat3, Gmds, Ctnnd2, Jazf1, Mtfr2, Slc43a3, Ltc4s, Abcb1b, Pcdhgc3, Tyms,
Ephx1, Plxnc1, Nrm, Cit, Gm12164, Nuf2, Ilf2, Rtel1, Cryl1, Idi1-ps1, Smchd1, Elapor2, Ftl1-ps1, Sulf2, Aldh9a1, Txlnb, Stab1, Cenpq, Maged1, Ckap2l, Cdca3, Neto2, Cdca8, Mki67, Parpbp,
Gtse1, Nsdhl, Cks2, Melk, Qsox1, Ccdc34, Mgst3, Ube2c, Kctd20, Hadha, Sc5d, Ccnb2, Rfc5, Txndc16, Stk26, Ndc80, Cavin1, Suv39h1, Fah, Incenp, Haus7, Ccnb1, Aqp9, Lrba, Susd1,
Arsb, Zdhhc2, Racgap1, Phgdh, Celf2, Cenpw, Gchfr, Pmf1, Slc24a3, Ang, Kntc1, Il12rb2, Pi4ka, Bex3, Prr11, Cbr2, Iqgap3, Anapc5, Grap, Stau2, Kif4, Prdx4, Foxm1, Atp2b4, Kif22,
Nnt, Numa1, Lsp1, Hmgcs1, Erg28, Aurka, Hmmr, Hmgcr, Fdft1, Mcm10, Stmn1, Abca9, Ftl2-ps, Cenpe, Nek2, Vps16, Rnase4, Camk2b, Fads2, Ccl17, Tacc3, Cenpa, Wdfy4, Miga1, Spc25,
Lamb2, L1cam, Fzr1, Cdc25c, Pimreg, Fyn, Papss1, Smc2, Nxpe1-ps, Anapc1, Chd9, Cd300lg, Rnaseh2a, Psat1, Pbx4, Ccna2, Scd1, Cnbd2, Septin5, Me3, Diaph3, Tmpo, Pcyt2, Ftl1-ps2, Med14,
Tecr, Asb18, Saal1, Alox5, F13a1, Gstt3, Spc24, Man2b1, Kif15, Cenpi, Pclaf, Plk1, Timm17b, Mastl, Rrm1, Poc1a, Fgf13, Cip2a, Rbmx, Cenpf, Cyp51, Zwilch, Cep55, Efcab11, Anp32e,
Stat4, Gcat, Tusc3, Mprip, Top2a, Spag5, Man2a2, B3gnt3, Fancg, Plk4, Sort1, Qpct, Cep85, Hsd17b7, Gm15580, 2810025M15Rik, Dlgap5, Spidr, Chn2, Arhgap11a, Lmf2, Dmpk, Selenoh, Fanci, Kif14

Down-regulated or lower (250):
2200002D01Rik, Acot8, Acp2, Acp5, Adamtsl4, Adap1, Adpgk, Afg3l2, Aga, Ahsa1, AI413582, Aif1, Anapc16, Ankra2, Ankrd50, Ap1b1, Apoe, Arhgef12, Arhgef18, Arl10, Arl8a, Arrdc4, As3mt, Asb1, Atp13a2,
Atp5mk, Atp6v1f, B2m, B3galnt1, BC024978, BC031181, Bmi1, Bola3, Brd10, C1qa, C1qc, Cc2d2a, Ccdc59, Ccdc8, Ccl6, Cd22, Cd244a, Cd300c2, Cd300ld4, Cd302, Cd4, Cd55, Cd5l, Cd63, Cdc40,
Cdk17, Cep104, Chpf, Cib1, Cklf, Clec4a2, Clec4n, Clec7a, Clmp, Cmc1, Cmklr1, Cnot8, Coa3, Cox14, Cpa6, Cpne2, Cst3, Cstb, Ctsh, Ctsl, Ctss, Ctsz, Cyba, Cyp2s1, Dbndd2,
Ddit3, Dera, Dhrs11, Diablo, Dio2, Dnajb14, Dpy19l3, Eaf1, Ecm1, Ednrb, Eef1e1, Efemp2, Eif4a2, Eno2, Fam217b, Fbxo25, Fgd6, Fgr, Fkbp1b, Fkrp, Folr2, Ftl1, Fxr2, Gadd45a, Gbgt1,
Gdf15, Gdf3, Glrx, Gm20775, Gm21399, GM43796, Gm5456, Gng11, Gngt2, Gpr155, Gsta3, Gstp1, Guca1a, H2-M2, H2-Q6, H2-Q7, H2ac19, H2bc4, Hagh, Hoxb4, Hsd17b10, Ifi27l2a, Igsf11, Il27ra, Inpp5f,
Itgax, Katnal1, Kctd13, Kif3c, Lig4, Lrp12, Lst1, Ltbp3, Ly6a, Ly96, Mertk, Mien1, Mier2, Mllt11, Mmp27, Mmp9, Mrpl22, Mrpl36, Ms4a14, Ms4a7, Mtus2, Myl12a, Myl12b, Nbr1, Ndufa6,
Npy, Nr1h3, Nxpe5, P3h1, Pcgf1, Pde2a, Pdgfc, Pdpn, Pet100, Pfdn4, Pgap6, Phf20, Phldb3, Phyhd1, Pibf1, Pigz, Pilrb1, Pilrb2, Pira1, Pira2, Pla2g7, Pld3, Plekha3, Plekhg2, Plxna4,
Pomgnt2, Ppp3r1, Pptc7, Prdx1, Prss46, Prxl2b, Ptpn12, Ptprn, Rab3a, Rabggtb, Rasgrp2, Rassf2, Rilp, Rnaseh1, Rnasek, Rps4l, Sdc1, Sdc3, Sdhaf4, Selenok, Senp3, Senp5, Serpinb8, Sft2d1, Sfxn5,
Sirpb1c, Slc11a1, Slc13a3, Slc25a11, Slc39a4, Slc41a1, Slpi, Smim24, Smim26, Sntb2, Snx1, Spint1, Ss18l2, Ssh1, Stra6l, Strip2, Syn1, Taf6l, Tbc1d9, Tceal8, Tead1, Tgds, Tgfbi, Timm8b, Tm2d3,
Tmcc2, Tmem150a, Tmem26, Tmem33, Tmem51, Tor2a, Trappc4, Treml4, Tyrobp, Uqcc6, Ust, Vamp4, Vamp5, Vamp8, Vma12, Vti1b, Xpa, Yrdc, Zfp268, Zfp36l1, Zfp462, Zfp655, Zfp984, Zfp991, Zfp993
